Organism: Homo sapiens
Source: Harmonizome dataset CMAP Signatures of Differentially Expressed Genes for Small Molecules
Set type: small molecule perturbation
Association: gene-small molecule associations by differential expression of gene following small molecule perturbation
Measurement: gene expression by microarray

Increased expression (97):
PMFBP1, PLA2G7, PRKAR2A, ARNT, TTLL1, NOS1AP, PCGF2, HOMER3, TJAP1, PHACTR1, CD200, CACNA2D1, CUX1, PLCG1, GAS2L1, CLEC3B, TREM1, SCUBE3, FZD1, G0S2, KSR1, NFYA, CPB1, CRTC1, ZBTB6,
PDLIM2, SNAPC5, FCGR2C, ALDH3B1, MAPT, TNFRSF12A, UBOX5, SUV39H2, CHN2, APAF1, H2AX, PLSCR1, SS18, SLC9A3, TNFAIP6, FTH1, FGB, RAP2B, PCSK6, SOX15, BCAT2, PHC3, NR5A2, HYAL3, APOL2,
INE1, PTGS2, TBL1X, LRRC23, LY96, PRSS22, EGR1, PLEK2, SLC20A2, CD59, GPR153, BMP7, SIGLEC7, NFKB2, VPS9D1, ALDH4A1, IL6ST, FTH1P5, SLCO2A1, DNAJC1, CASP10, F11R, DAB2, TPST1, IDI2-AS1,
ING2, SNN, KIF13B, DUSP4, KMT2A, ST8SIA3, GABBR2, ANK3, NR4A1, TSC22D4, COL15A1, TRPC3, CD38, SC5D, ZMYM5, ROCK2, TAPBP, LILRA6, PTPA, NRP1, LOC100287590, PPP1R16B

Decreased expression (98):
RPUSD2, GRPR, LAMP5, AGO4, PTDSS2, SALL2, APOBR, TUBA3C, DYRK3, IRF7, SCAI, PYCR1, CCNT1, CDH10, MTA2, ANKRD40, STXBP1, SLC39A1, RAB3IL1, ZNF747, BBOF1, PRSS12, AOAH, LAIR2, SERTAD3,
ADRB2, CIAO3, HOPX, RIPK1, NPFFR1, TRPV1, TASP1, PAQR6, PLCB3, SOX12, CLN6, HAL, FOXN2, DBF4B, HAMP, PRKG2, HMG20A, BBC3, BAHCC1, TMEM209, CPPED1, ASH1L, GRIP2, ZNF675, ALPK1,
RPL23AP32, TNRC6B, ASPN, XAF1, IL1RAPL2, ZNF480, LIN7A, KIAA0753, GTF2H2B, TM7SF2, FILIP1L, MEGF8, TEC, UNC13B, WASF3, DENND2D, ARMC7, ARAP3, PDZD7, ECM1, HSPA4L, RNF126P1, C6orf47, SPP1, SNX16,
DDN, BAP1, DKK2, CD244, SPATA2L, TTC31, LTBP2, APBB3, SEC22A, CYSLTR1, DYM, PCYOX1, CLCN6, SLC22A14, ITGAL, MUL1, NOTCH1, FAM163A, ADA2, METRN, MGAM, TMEM127, AACS

Gene list: glafenine-2387
